S-Adenosyl-L-methionine (disulfate tosylate)_CHP-212
Homo sapiens, Harmonizome dataset Tahoe Therapeutics Tahoe 100M Perturbation Atlas

S-Adenosyl-L-methionine (disulfate tosylate) perturbation in CHP-212 cell line (Tahoe Therapeutics)

Set type: drug perturbation
Association: gene-drug perturbation associations by differential expression of gene following drug perturbation
Measurement: gene expression by RNA-seq

Increased expression (100):
LSAMP VCL NRG1 NALF1 EXT1 FMN1 RNF213 THSD4 TRIO LRFN5 PRKCA TLE4 NPAS2 VMP1 DST ZSWIM6 RPTOR LPIN1 RIGI MSI2 RBMS3 EFNA5 GREM2 IMMP2L SLIT2
PTPRD ANTXR1 CACNA2D1 BICD1 CPED1 KLHL13 HIVEP2 TIMP3 NREP MYH9 TPM1 LINGO2 DGKH LPP PLPP1 THBS1 MACF1 FRMD4A CEMIP DLC1 COL4A1 CEMIP2 SYT1 DNAH14 MAPK10
PDLIM5 ASAP1 CADM2 ZC3H11A ADAMTS1 DYNC1H1 TCF7L2 PTPRK ITGA1 SPTBN1 FHIT AHNAK INTS6 SETBP1 HUWE1 MED13 NFAT5 DPH6 TENM4 AGAP1 PARP14 NRIP1 AOPEP ZNF804A MCL1
BCAS3 IGF1R FAM107B SPTAN1 AEBP2 HOMER1 SP100 PRRC2B TPM4 ITPR2 EXOC4 PDE10A UBAP2 UNC5C HSPA8 GPC5 MRTFA MAML2 RAD51B CNTN4 ABL1 CUX1 COL4A2 ASCC3 PLSCR1

Decreased expression (100):
DDX1 GAPDH IGF2 PTMA VIM RBPJ RPS6 RPL23 TOP2A NDRG1 HSP90AB1 FAM13A TMSB10 RPLP1 PABPC1 NPEPPS NUCKS1 RPL19 EIF1 RPS3 CENPF RPL37A FTL WDR45B B2M
P4HB HSP90B1 HELZ PFKFB4 SPARC FAM162A RPS19 P4HA1 RACK1 TPT1 CRH GULP1 RPS12 RPL26 UBA6 H3-3B HSP90AA1 GOLGA4 WAC MEF2A ZFP36L1 LRRFIP1 ZNF292 RPL36 RPL27
DCAF7 ERO1A RPL34 RPL12 HILPDA KMT2E TBX2 RPL35A AKAP12 RPLP0 ZMYM2 FTH1 OGA MINDY2 KLF6 MARCKS RPL9 FNBP1 PDIA3 ZNF148 SRP54 CBX3 RPS2 SET ASPM
NUP58 SMC4 RPL7 FHIP1A KDM3A RPS14 KTN1 QKI CDC27 RPL32 RPL31 RPS24 RPS5 HMGB2 HIP1 TAF1D RPL37 SCFD1 NAMPT SCD PJA2 MAP1B RPL18 NOP58 ESYT2
